Rosiglitazone-1800 mg/kg in Corn Oil-Rat-Liver-5d
Rattus norvegicus, Enrichr library DrugMatrix

Set type: genes differentially expressed in rat or human cells and tissues after a compound
Resource: https://ntp.niehs.nih.gov/drugmatrix/

Up-regulated or higher (298):
Ak3 Gnpnat1 Rai14 Acsl4 Acaa1b Tmed2 Creg1 Aox1 Cela1 Srm Tmem205 Tmed9 Rps20 Arf4 Orm1 Fbxo9 Sec11c Mrpl41 Psma5 Nme2 Cyp3a23-3a1 Cyp3a18 Parl Gtpbp1 Cyp2e1
Fkbp11 Vnn1 Manf Hmox1 Pex11a Apoa1 Tmem14c C5h1orf50 Olig1 Sec23b Plk2 Nqo1 Timm23 Nedd8 Bud31 As3mt Nudt7 Sult1e1 Slc25a20 Tmt1a Tsku Decr1 Spcs3 Katnbl1 Tbce
Hsd3b7 Acox1 Alb Trnt1 Acsl1 Ndufb7 Asic3 Cyp2c11 Sorbs1 Shmt2 Ces1c Ebp Bcap31 Bola1 Hprt1 Sult1b1 Rnf139 Xirp1 Bkgd Ccng1 Rpl18 Hmgcs1 Psmd12 Tmem183a Pbld1
Nob1 Tfrc Sult1a1 Hspa8 Bbs2 Psma6 Cdh17 Sar1b Eif4a1 Pdia4 Ran Perp Dhdds Vmp1 Slc7a12 Rangrf Rab5if Inmt Ptpn21 S100b Cct5 Mrpl17 Bpnt1 Hsbp1 Psmc2
Hikeshi Ttc1 Jagn1 Vdac3 Smim14 Dnaja2 Gclm Sdf2l1 Glyatl2 Unc50 Hmgcr G0s2 Akr7a3 Tln2 Ctsl Ciapin1 Tbca Mrpl30 Ncl-ps1 Cyp2a2 Gstm1 Gsta3 Ndufb11 Atp5f1a Insig2 Ephx1
Cyb5a Txn1 Cpt2 Cpt1b Icam1 Mal2 Hsd17b6 Vps51 Fabp7 Mrpl18 Tprg1l Nap1l1 Hadhb Snrpel1 Msmo1 Cisd1 Gchfr Gch1 Hspb8 Cyp2c6 Pgrmc1 Cyp3a9 Ppcs Tram1 Yipf5
Rsl1d1 Acat1 Psmd6 Mlycd Dnajc3 Cdc42 Cyp1a2 Retsat Dph3 Pon1 Timcc Crat Tmem147 Ptpn7 Rab6a Nsun2 Plau Timm8a1 Psmc1 RGD1563521 Cd36 Selenof Ppa1 Mrps7 Mrnip
Sec22b Ndufv2 Mtus1 Ugdh Psmd4 Cidea Psmc5 Apoa2 Wdr12 Ghdc Apoe Abcc3 Gstp1 Ephx2 Acsm2 Stip1 Gadd45a Mrps31 Ppif Adtrp Clpx Psma4 Psmb3 Timm10b Myd88
Ndufb5 Slc27a2 Pum3 Nsa2 Tfam Tcp1 Spon2 Atp5pb Itpa Ndufa3 Rpl23 Rbm25l1 Chchd6 Timm17a Fmo5 Ibsp Bzw1 Havcr1 Me1 Ftcd Rrp7a Srxn1 Rpl32 Rbis Kdelr2
Apeh Fam98a Psma1 Sephs2 Psma2 Npm1 Arpin Ppp2r1b Tmem97 Ebpl Rps8 Comt Nme1 Cox7b Timm10 Ssna1 Trappc6a Gsta2 LOC679725 Wdr45 Tpsb2 Psmd13 Chkb Rpsa Psmb2
Amacr Esd Mcrip2 Aig1 B3gnt7 Churc1 Pnpla2 Gstt3 Sub1 RGD1564906 Pgap6 Ugt2b15 Hacl1 Gtf2b Bet1 Akr1c14 Slc3a2 Sec11a Usp14 Lage3 Cd14 Pgam1 Cyp51 Mrps30 Kcna2
Hspe1 Dynll1 Acbd6 C1h11orf58 Grpel1 Creld2 Psmc4 Bola3 Alas1 Commd5 Mrps5 Cept1 Smad5 Sod1 Ehhadh Idi1 Gabarap Pabir1 Eif2s1 Tmed10 Exosc5 UGT1A6

Down-regulated or lower (302):
A2m Abca8a Abcb11 Abcc6 Abi1 Acadl Acadm Acads Acadvl Acly Acp2 Acss2 Adh1c Adipor2 Adora3 Adprs Agpat2 Aif1 Akr1a1 Akr1d1 Alad Alas2 Alcam Aldh3a2 Ammecr1l
Anapc11 Ang Anpep Apcs Apoa5 Apoc1 Arap1 Arhgef19 Asgr2 Aspg Atf3 Atp1b1 Atp5f1c Atp5mc1 Atp5mc2 Atp5mc3 Avpr1a Azgp1 Baat Bckdhb Bsg C13h1orf115 C1qa C1qb C1qc
C2 C3 C4bpa C4bpb Ca3 Calm2 Carhsp1 Cavin3 Ccl6 Cd302 Cd74 Cdc50a Cdh1 Cdip1 Cdo1 Ces1e Cfi Cib2 Cideb Clp1 Cmpk1 Coa5 Cops9 Cox5a Cp
Cpb2 Crym Csrp1 Ctdsp1 Cth Cxcl12 Cycs Cyp17a1 Cyp2c22 Cyp4f6 Cyp7a1 Dab2ip Ddc Depp1 Derl1 Dgat2 Diaph1 Dio1 Dlc1 Dmgdh Dnase1l3 Uox Dnpep Dpp4 Dpyd
Dpys Ece1 Eci3 Eef1b2 Eef2 Ei24 Eif5 Etfb Ethe1 F10 Fads1 Fads2 Fasn Fbp1 Fcna Fgb Fmo1 Furin G6pc1 Gamt Gbe1 Gcgr Gck Gckr Glod5
Glul Gnb1 Gnmt Grhpr Gusb Hadh Hao2 Helz2 Hmga2 Hmgn1 Hnrnpm Hp HSD3B Htra1 Ier2 Itih3 Itih4 Itm2c Kat2b Khk Pnp Laptm4b Lcat Ldha Ldhal1
Lgals3bp Lhpp Lipc LOC100125365 LOC100910973 Lrp1 Macrod1 Maob Map2k5 Mdh2 Mgat4b Mgmt Mgst1 Mpc1 Mpnd Mrpl16 Mtarc1 Mtarc2 Myadm Myh9 Napa Naxe Ndufaf8 Ndufb8 Ndufs7
Nfe2l2 Nipsnap3a Nlgn2 Npc2 Nr1h3 Nr1h4 Nrep Nt5e Oas1k Oxa1l Papss2 Pck1 Pdia5 Pdlim1 Pecr Pemt Pgk1 Phb2 Phlda3 Pigr Pitpnb Pklr Plac8 Plbd2 Plg
Pmvk Popdc2 Ppp1r3c Prdx1 Prg2 Prkd3 Proc Prodh2 Prph Psmb10 Psmb9 Pts Pttg1ip Puf60 Pyroxd2 Rab38 Rarres2 Rbp1 Reln RGD1309362 RGD1565157 Rnf10 Rnls Rpl10 Rpl10a
Rpl12 Rpl39 Rpl6 Rps10 Rps15 Rps3a Rps6 RT1-Da S100a9 Samm50 Scarb1 Scp2 Sdc2 Sdhb Sdhd Selenop Serf2 Serpina11 Serpina3c Serpina3m Serpina3n Serpind1 Serping1 Sert1 Slc10a1
Slc19a2 Slc22a18 Slc22a7 Slc34a2 Slc66a2 Slco2b1 Slpi Snw1 Sparc Spp2 Srd5a1 Srrm2 Stard10 Stat2 Steap3 Sult2a1 Sumo3 Swi5 Sypl1 Tagln2 Tars1 Tent2 Tgm2 Tle5 Tm4sf4
Tmed7 Tmem176a Tmem256 Tnfaip1 Tns1 Tpt1 Trappc1 Tsen34 Tst Tubb4b Tyrobp Ubl3 Ugp2 Uqcrc2 Use1 Uso1 Usp18 Vamp4 Vegfa Vkorc1 Vtn Wbp1l Wbp2 Wfdc2 Zfand6
Zfp36l1 Znrf1
